PHKG2 knockdown 96h A549
Homo sapiens, Enrichr library L1000 Kinase and GPCR Perturbations

Set type: genes differentially expressed after knockdown, knockout, mutation or overexpression of the named gene
Resource: https://clue.io/

Up-regulated or higher (300):
NF1, MAGEB4, APC2, HCRTR1, KLF3, AGRP, SNX13, ZNF407, MED9, ACOX3, ZNF780B, ANGPTL8, MIP, ZNF471, FBXW10B, SNX16, RAB9BP1, SLC25A30, GKN1, CACNA1E, CLDN16, PSME2, HCG4B, PREX2, CREB1,
ASIP, IL17A, SLC2A9, LINC01587, HTR2A, IAPP, FASLG, SLITRK2, KIR3DL1, PARP8, MAPK4, SLC6A5, GRIA4, RARS2, BTBD18, CROCCP3, ZNF355P, OR1E1, LOC257152, POFUT2, NEU2, LOC100508797, TAS2R9, SPATA31F2P, MGAT3,
ZXDB, OR7A10, PPP1R13L, RCVRN, PLLP, TACR3, SERGEF, GAB1, NEUROG3, KLHDC3, TRMT44, METTL5, RREB1, CHRNB4, ACKR4, FOXD3, GBX1, GPR12, EFNA4, CAMK1G, ZIC4, KCNH6, ADAM7, ST8SIA3, MYH6,
PPP4R4, ERN1, GRID2, PHIP, DLGAP1, KCNK13, FTO, GRIK1, CRIM1, ENTPD3, ZNF132, MAP2K7, RGS19, ZNF695, RAB40A, HTR4, FAM135A, GPR75, FGF1, SARDH, SURF1, HCN2, RAB33B, MEOX2, RGS6,
ITGA3, IMP4, PDE12, DDX4, ZNF225, MMP27, LOC100288594, OGA, BRSK2, P2RY4, BTNL2, PPY2P, GRIN2B, PBOV1, NLRP3, PPBPP2, ABHD17A, ANKRD36BP2, LOC100507164, ZNF571, RLBP1, GABRR1, WWC2, ZNF674, TLL1,
SSX7, ABCC9, ZNF816, TMEM8B, KRT83, KIAA0319, MARF1, KIAA1549L, ADAP2, JUNB, RSU1, PDE6C, SOHLH2, DKFZP434C153, GAD2, USP53, CTSZ, LRTM1, CDADC1, LHCGR, RIMS1, ZSCAN26, ICOSLG, CYP2A7P1, ZEB2,
ATP8B3, HOXA1, HCG4, CCT8L2, RPUSD2, HPCA, RPAP2, TERF2, DMAC2L, INVS, ADARB2, MAU2, NPFF, GPR107, FAM90A1, MAGEB1, MBTPS1, PDHA1, OPRPN, RPS6KA6, TAS2R16, GNAT1, WNT8B, TAF13, RAPGEF3,
ACTA2, ZNF268, OGFOD3, KIF25-AS1, GRM5, MAP4K1, CFAP68, CRYAA, EFR3B, CASP4, ADAM18, PRKG1, RGR, DNAJC28, PCDHGB5, GRM8, FGFR2, SNTG2, ANKRD40CL, TAF1, HES2, PCDHB8, LGI1, TTC22, CBLC,
SCRN3, SNAPC4, VPS28, KCNK10, SOX18, CACNG3, TEF, THPO, OR7C1, UPF1, KCNB2, B3GALT5, SPAM1, CRTAC1, BRINP1, LATS1, EPB41L4A, PLAAT2, NOL7, KIR3DS1, SPINT3, KLHL28, CNOT4, MRPS15, ASPHD1,
CPLX2, KCNA1, B3GALT1, ZIM2, TP53TG1, KRTAP2-4, PCDH11X, EFNB1, NAG18, NXPH4, PVT1, OR10J1, NRAP, MACF1, DCUN1D2, PPARA, ADD2, TAS2R13, ADAM3A, BTG2, KLHL35, SLC19A4P, TACR1, GAPDH, GOLGA6A,
ZNF146, LOC100294145, ERC2-IT1, CAPN11, MAN1A2, IL2, APBA2, FFAR3, MYEF2, TBR1, MASP1, PSG11, OR2F2, ZNF81, WSCD2, INHBC, GRIN2C, GUCY1A2, ZNF133, SYT12, NMUR1, CPLANE1, JUND, RMDN3, GHSR,
TNP2, EPHA5, FBXL7, EXOSC1, ZCCHC14, FAABTP, LOC100287387, ADRA1D, SCN2B, HYAL1, KHDRBS2, ZNF493, SYCE1L, CACNA2D1, ARHGAP6, DTNA, TMPRSS5, MC3R, PLA2G2F, A4GNT, OR2W1, TAF9B, TRPC6, CLCA3P, H2BC13

Down-regulated or lower (300):
NAGLU TOP3A PHF8 ZBTB39 WNT6 SPHK2 ABCC2 CCDC86 STMN3 PHF10 MEST POLR1G SUZ12 UTP14A MIIP FAM110D C1orf159 SART3 LHX5 POLA2 PCYT1B THAP3 GAB2 ACTR6 SRSF2
CCDC85C PGAP2 ZNF613 LIMK1 CAAP1 SNRNP27 USP21 KCNC2 KLHDC10 LFNG DDX28 ETV4 ZNF384 EZH2 SMS CDC25A HIPK1 BAIAP2L2 TRIB3 PLK4 PADI1 TMPO ZNF202 NEK4 PRSS22
VIPAS39 RBM4B NFRKB NXF2 TSC22D2 FGF18 TIMELESS FOXO3 UBR7 ZCCHC4 SMARCD1 AFTPH H2AX SMC4 SLC25A21 AAR2 OTUB1 MGAT5 BECN1 COPS7B RAB35 CHMP1B P2RY6 CCDC51 CASR
FOXC2 H2AJ ANKS1A LRRC31 CEP192 CUL2 ESPN CHEK2 CDKN2A-AS1 PRKAR2A IFNB1 IVNS1ABP CENPA BAAT LSM3 NDUFB1 CCDC22 ZNF358 PTPRS BRIP1 RPLP1 FASTK HMGB1 SLC35B1 TREX2
ATP6V0A2 TSPAN3 CDC25C POU5F1P4 CDC27 TATDN2 ANKFY1 TLCD3A GNA14 N4BP1 EFCAB11 BABAM2 HSF2 C12orf43 H2AP APBB1 SPCS1 SLC39A2 TOLLIP E2F1 CWF19L1 INPP5J FANCC SMYD5 IFNA7
ITGB5 PARG COPS3 ADGRL2 RNASEH2A WDHD1 CPSF7 SHPK COA7 CHAF1B STUB1 AP4S1 DTL FBXO38 SRRT SH3BP1 B4GALT4 ABCG2 TRMT61B TAOK2 CFAP70 KLHL20 SPAG5 PIK3CG PYCR1
RPS10 MICAL1 ENOPH1 POU6F1 PIGO ITPR3 RPS19 RBM48 NUP107 COX10 MAT2A NRF1 TUBA4A MYB FSHB KALRN TM9SF1 IRX4 AMELY CRYBB2 FOXRED2 GTSE1 DHX57 CLTB BUB1
ZNF174 COL8A1 ELP3 IGKC BAD NCAPH2 CHMP6 MCUR1 PHLDB1 SNAPC3 IL5RA SULT2B1 TOR1AIP1 COTL1 AIMP2 GPN1 RNF8 NUP205 RECQL4 QRICH1 EEF1D CENPF PUF60 COPG1 PPP2R5A
C11orf24 PHKG2 RPL15 PLCH1 CLCN1 CSNK1G1 CHRD PIWIL2 PLIN2 RHEB KCNH4 NISCH FAM66D SS18L2 GTF2A2 KLK12 RFC3 DNA2 MLXIPL PDGFRB CHRM2 C1orf35 SNX4 HNF1A DEGS1
ACADS RCC1 SASH1 AVL9 RAB28 CYREN MNX1 PRR3 MTA2 PACS2 NCAPG2 ARMCX5 BCL7B LRCH4 OSGEPL1 UTP18 SIRPB1 RPP30 PSMD1 KDM4D ARL8B LYN TIMM9 GP2 NET1
TP53TG5 CYP4F12 CCDC106 CRYM PDIA6 IL17RC CENPN PCNX2 NUP210 KNTC1 ANAPC5 RAD51 NUP160 OTUB2 CDKAL1 TPM2 DUX1 PIMREG RPS18 NOC4L MIA2 CERS6 BBS4 ARAP1 ATAD3A
POLR2C TAF5 MAPKAP1 PRDM5 WDR62 DIAPH3 ZNF764 ISCA1 RPS23 CHRNA6 OGFOD2 AAGAB NSD1 LOC100129648 ATOSB IL24 RPSA HAUS5 NOL9 ALKBH4 ARAF RPN1 IPO4 TTLL4 BDH1
